Dexmedetomidine_LS 180
Homo sapiens, Harmonizome dataset Tahoe Therapeutics Tahoe 100M Perturbation Atlas

Dexmedetomidine perturbation in LS 180 cell line (Tahoe Therapeutics)

Set type: drug perturbation
Association: gene-drug perturbation associations by differential expression of gene following drug perturbation
Measurement: gene expression by RNA-seq

Increased expression (100):
ATP1B1, TMSB10, KRT18, NPSR1, GAPDH, KRT8, FAT1, S100A6, H1-0, ITGA6, CEMIP, KRT19, ALCAM, PHLDA1, ANXA2, TNS4, PTMA, POTEF, GREB1L, SERPINB1, PTPRR, MUC6, NALF1, ZFP36L2, TPI1,
AHNAK, CBX3, FERMT1, PFN1, DSG2, YWHAZ, PGK1, GRIN2B, CALB1, HSP90AB1, DSPP, PERP, ACTN4, TXNIP, PELI1, CADPS, RPL18, FLNB, HMGA1, PABPC1, ANTXR2, FTH1, LGALS3, PPARG, ABHD2,
MUC17, LMNA, CD55, EIF4G2, RPLP0, NRN1, GSTP1, EHBP1, CEACAM5, EPCAM, SOX9, ENO1, LRRFIP1, DDX5, NUCKS1, LDHA, YBX1, IQGAP1, PSD3, ARL6IP1, TUBB, EHF, ITGA2, EEF2, HSPD1,
KLK10, EIF4A1, ASPH, ARHGAP32, FOXP1, MUC5AC, PRSS3, SLC2A1, CCND1, LOC112694756, ST3GAL1, BZW1, KLF3, TAGLN2, DLG1, LAMA4, KCNK1, MED13, GCC2, MT1X, ATP1A4, CDCP1, PPDPF, PKP2, HNRNPA1

Decreased expression (100):
HSP90B1, HSPA5, VCL, TPT1, RPS6, RPS29, FBXO11, GFPT1, GMDS, RPS27A, MBNL1, EXT1, HERPUD1, GOLGA4, IARS1, ZSWIM6, CALR, GPHN, RPL31, INTS6, DNAJC3, ZFAND3, HNRNPH1, RPS13, HSPA9,
RPS8, RPS25, HM13, AREG, AGR2, FDPS, CANX, MYO1E, PDIA3, RPL38, IER3, SEC31A, RPLP1, RPL37A, RPS27, BTBD9, SEC24D, TUFT1, P4HB, MYH9, EIF2AK3, VMP1, RPL7A, AHI1, RPL35A,
FTL, PDLIM5, ERRFI1, WAC, RBPJ, ANKRD11, FNDC3B, ATP2B1, USP53, RYBP, SQSTM1, HMGCS1, SCD, POLR2A, ENO2, IFRD1, KITLG, BRD2, PJA2, RABGEF1, ABHD3, LARP1B, TRA2A, SLC38A2, NUP98,
MORF4L2, PPIB, RTN3, ATXN1, SEL1L, RPS23, TTC3, ITGB1, AHR, UBR5, SELENOK, ATP2A2, STAT3, RND3, CUX1, DDIT3, PALLD, SLCO1B3-SLCO1B7, TMEM41B, VEGFA, RPL9, ESRP1, KPNB1, ADIPOR2, PPP3R1
